Gene list: Cilostazol_NCI-H661
Species: Homo sapiens
Database: Harmonizome dataset Tahoe Therapeutics Tahoe 100M Perturbation Atlas
Description: Cilostazol perturbation in NCI-H661 cell line (Tahoe Therapeutics)
Set type: drug perturbation
Association: gene-drug perturbation associations by differential expression of gene following drug perturbation
Measurement: gene expression by RNA-seq

Increased expression (100):
COL11A1, COL5A2, UACA, MKI67, CTNNA3, CDH6, RPS6, RPS12, COL3A1, EEF1A1, ACTG1, GAPDH, CADM2, NTM, HSP90AA1, VIM, PTMA, PCDH9, RPLP1, RPS3, RPS8, RPS21, TMSB10, RPS19, RPL23,
MDK, CALR, RPS2, NACA, EEF2, TMSB4X, RPL26, RPL36, SSR1, HNRNPA1, RACK1, HSP90B1, OAZ1, EEF1G, VPS72, ADGRV1, DNAJC5, RPL12, RPLP0, HMGB2, CALM2, GSE1, ANXA1, LDHA, FOXG1,
RPS16, ENO1, RPL5, CTNNA2, RPL18, GREB1L, KCTD16, VEGFA, SMC1A, PCLO, EIF4H, RPS4X, CSDE1, RPS27A, HSP90AB1, FST, RPL13A, DOCK5, RPLP2, ITGB1, PRELID2, RPL11, P4HA1, RPL7, ARHGAP15,
CENPF, MYH9, NUCKS1, CKAP5, RPL37A, MYL6, FUS, PRRC2C, NRDC, TPM3, RPS29, RPL7A, FOXP2, HMCN1, COL1A2, RPL37, ITGAV, RPS13, PCDH11Y, PDCD5, CALM3, SFRP4, SERF2, AKAP12, RPS18

Decreased expression (100):
TSC22D2, HSPA5, ZFAND3, TRIO, PGAP1, FNDC3B, FBXO11, ZNF292, BACH2, RERE, SRP54, IMMP2L, STRN3, MRPS30, PEG10, PPP1R12A, RAPGEF2, PHIP, KMT2C, SPAG9, KMT2E, CDC73, NOP58, ADGRL3, ARID4B,
MED13L, GALNTL6, IGF1R, BIRC6, PLPP1, SMURF2, RTN4, ZEB2, NCOR1, JMJD1C, BRAF, DYRK1A, HDAC9, SEC31A, MKLN1, LHFPL6, UBR5, MAP4, TRA2A, PABPC1, USP3, HS3ST5, ENAH, RASAL2, ANKRD33B,
EVI5, ZC3H15, ZNF217, LYST, WDR43, ZNF207, HCN1, ARID2, NFKBIA, LRPPRC, G2E3, SYT1, PTPN12, YES1, PTK2, ARL13B, EMP1, BRWD1, NRG1, ZFPM2, ARL6IP1, CHD7, ABL2, NEBL, SMG7,
GRB2, MARCHF6, KIF1B, SETD5, PRR16, RALGAPA1, USP15, TRPS1, MTF2, SLC5A3, RLF, UBE2G1, VAPA, FAM171B, RNF13, ANK2, LATS2, HP1BP3, COG5, CPA6, TAOK1, SMCHD1, FMNL2, GOLGA4, EIF4A2
